Organism: Homo sapiens
Source: Enrichr library LINCS L1000 Chem Pert
Set type: genes differentially expressed after treatment with a drug or compound
Resource: https://clue.io/

Up-regulated or higher (50):
BEX3, BIRC3, CADM1, CBR3, CCNG1, CDH11, CDKN1B, CHAC1, COL11A1, COL1A2, CXCL14, EPHB2, FZD2, H2AZ2, HERC5, HERC6, ID1, ID3, IFI44L, IFI6, IFIH1, IFIT1, IFIT3, IFITM1, IRS2,
ISG15, JADE2, LAMP3, LPL, LTBP1, MOXD1, NFKBIA, NMRK1, NR1D2, OAS1, PEG10, PIK3IP1, PSAT1, PSPH, PTN, RGS1, SFTPA2, SUV39H1, SYBU, TLE1, TMT1A, TNFSF10, TNS3, TOX, TSC22D3

Down-regulated or lower (58):
ABL1 ADAM28 ADAMTS1 ANGPTL4 CASP10 CCL20 CCN1 CD55 CHST15 CXCL1 CXCL5 DNAJC12 DUSP4 DUSP5 DUSP6 EGR1 EGR3 EIF5A FAM3C FOS FOSL1 GOLGA8A HMGA2 IER3 IKZF1
IL1B KLF4 KYNU LAPTM4B MALL MAP7 MMP8 MYC NCAM1 NFATC1 PHLDA1 PHLDA2 PI3 PLOD2 PNP PRSS2 PTGS2 QPCT S100A12 SFRP1 SINHCAF SLC20A1 SRSF6 STC1 STX1A
TES TFF1 TM4SF1 TRAPPC10 TRIB2 TSC22D2 TUBB2A UGDH

Set: LJP006 HME1 3H-gefitinib-3.33
